BRD-A59145032_-666_MCF7_6.0_h_10.0_um
Homo sapiens, Harmonizome dataset LINCS L1000 CMAP Signatures of Differentially Expressed Genes for Small Molecules

Set type: small molecule perturbation
Association: gene-small molecule associations by differential expression of gene following small molecule perturbation
Measurement: gene expression by L1000 assay

Increased expression (43):
HMOX1, SLC7A11, NEFH, GCLM, KLF4, HAPLN1, DDIT4, DDIT3, ALDH3A1, SELL, AKR1C1, ABCB6, FCMR, TXNRD1, S100A10, SERPINH1, CTH, DNAJB1, RAD23B, G6PD, UCHL1, NFIL3, 1060P11.3, HSPA6, HSPA1A,
FOSL1, P4HA2, NR0B1, SERTAD2, DKK1, PTN, PCK2, NKX3-1, AKR1C2, FOXJ3, ME1, PPP1R15A, PHLDA1, POPDC3, SFN, IFRD1, AKR1C3, ABHD4

Decreased expression (23):
- MEIS2 (Meis homeobox 2)
- MACF1 (microtubule actin crosslinking factor 1)
- COL4A5 (collagen type IV alpha 5 chain)
- SFRP1 (secreted frizzled related protein 1)
- DEPTOR (DEP domain containing MTOR interacting protein)
- C7 (complement C7)
- CNN1 (calponin 1)
- POU2AF1 (POU class 2 homeobox associating factor 1)
- DPYSL3 (dihydropyrimidinase like 3)
- IGHM (immunoglobulin heavy constant mu)
- LMO2 (LIM domain only 2)
- ESR1 (estrogen receptor 1)
- NRIP1 (nuclear receptor interacting protein 1)
- LRRC17 (leucine rich repeat containing 17)
- FILIP1L (filamin A interacting protein 1 like)
- FGFR2 (fibroblast growth factor receptor 2)
- CPE (carboxypeptidase E)
- CCNE2 (cyclin E2)
- FOXF1 (forkhead box F1)
- LRIG1 (leucine rich repeats and immunoglobulin like domains 1)
- XBP1 (X-box binding protein 1)
- FABP4 (fatty acid binding protein 4)
- HES1 (hes family bHLH transcription factor 1)
